Set: GSE153836 14 V 5 FLUOXETINE MOUSE
Species: Mus musculus
Database: Enrichr library RummaGEO DrugPerturbations 2025
Study: GSE153836
Set type: genes differentially expressed after treatment with a drug or compound
Resource: https://rummageo.com/

Up-regulated or higher (1646):
Aaas, Aars1, Abcf2, Abhd5, Abracl, Abraxas1, Acads, Ackr3, Aco1, Acsf2, Acsl4, Acta1, Actl6a, Actn1, Adam17, Adam19, Adamts9, Adgra3, Adi1, Adissp, Adk, Adpgk, Adrm1, Adsl, Adss2,
Aen, Afap1l1, Agps, Agtrap, Ahctf1, Ajuba, Ak2, Aldh16a1, Aldh18a1, Alg6, Alms1, Als2cl, Alyref, Amdhd2, Ammecr1, Angel2, Angpt2, Angptl2, Ankhd1, Ankrd33b, Ankrd6, Anln, Anp32b, Anp32e, Antxr2,
Anxa3, Anxa4, Ap1m2, Ap3b1, Apex1, Apex2, Api5, Aprt, Arf6, Arfgap2, Arhgap11a, Arhgap17, Arhgap19, Arhgap10, Arhgef39, Arhgef5, Arid3a, Arid3b, Arl14ep, Arl5b, Arl6ip6, Armc10, As3mt, Asf1b, Ash2l,
Aspm, Atad2, Atad5, Atf1, Atf3, Atf4, Atic, Atm, Atp13a3, Atp5f1b, Rad54l, Aunip, Aurka, Aurkb, Avpi1, B2m, B3galnt2, B3gnt5, B4galnt3, B4galt1, Baiap2l1, Bak1, Banf1, Bard1, Baz1a,
Baz1b, Bcam, Bcat1, Bckdk, Bcl2l12, Bend3, Bex2, Bex4, Birc5, Bms1, Bola3, Bora, Brca1, Brip1, Brix1, Brms1, Btaf1, Btbd17, Btg3, Bub1, Bub1b, Bub3, C1qbp, Ca13, Ca14,
Cab39l, Cactin, Cacul1, Caprin1, Casp2, Casp8, Casp8ap2, Cast, Cbfb, Cbx1, Cbx2, Ccar1, Ccdc12, Ccdc14, Ccdc150, Ccdc163, Ccdc18, Ccdc25, Ccdc77, Ccdc9, Cchcr1, Ccn1, Ccna2, Ccnb1, Ccnb2,
Ccnd1, Ccnd3, Ccne1, Ccne2, Ccnf, Ccnj, Ccnjl, Ccnyl1, Ccsap, Cct2, Cct3, Cd151, Cd2ap, Cd63, Cd9, Cdc14a, Cdc14b, Cdc20, Cdc25a, Cdc25b, Cdc25c, Cdc34, Cdc37, Cdc45, Cdc6,
Cdc73, Cdca2, Cdca3, Cdca4, Cdca5, Cdca7, Cdca7l, Cdca8, Cdk2, Cdk2ap1, Cdk4, Cdk7, Cdk8, Cdkn1c, Cdt1, Cdv3, Cdx2, Cebpz, Cecr2, Cemip, Cemip2, Cenpa, Cenpe, Cenpf, Cenph,
Cenpi, Cenpm, Cenpn, Cenpo, Cenpq, Cenps, Cenpu, Cep135, Cep152, Cep192, Cep55, Cep57, Cep72, Cep76, Cep78, Cep89, Cgn, Cgnl1, Chaf1a, Chaf1b, Chd1, Chd1l, Chek1, Chek2, Chlsn,
Chml, Chrac1, Chrna3, Chtf18, Cip2a, Cited1, Cited2, Ckap2l, Ckap4, Cks1b, Cks2, Clcn5, Cldn12, Cldn4, Cldn6, Cldn7, Cldn8, Clic1, Clic4, Clic6, Cln5, Cln6, Clns1a, Clspn, Clu,
Cmklr1, Cmtm7, Cnbp, Cndp2, Cnn3, Cnot1, Cnot9, Cnpy2, Cntrl, Col18a1, Col4a1, Col4a2, Colgalt1, Cops7a, Coro1b, Cotl1, Cox10, Cpap, Cpm, Cpox, Cpsf3, Crabp2, Crb3, Crlf3, Crtap,
Cryab, Crybg3, Csrp1, Cstf1, Ctcf, Ctnna1, Ctnnal1, Ctnnb1, Ctnnbl1, Ctns, Ctps1, Ctsa, Ctsc, Ctsh, Ctsl, Ctsz, Cttn, Ctu2, Cul1, Cul4b, Cwc22, Cyfip1, Cpn1, Cyp20a1, Cyp26a1,
Cyp27a1, Dab2, Dact2, Dazap2, Dbf4, Dbr1, Dbx1, Dcaf1, Dck, Dcp2, Dcph1, Dctd, Dctpp1, Ddb1, Ddias, Ddx10, Ddx11, Ddx18, Ddx20, Ddx21, Ddx39a, Ddx3x, Ddx46, Ddx51, Ddx56,
Dek, Dennd1b, Dennd6a, Depdc1a, Depdc1b, Dera, Dgcr8, Dhfr, Dhx15, Dhx40, Dhx9, Diaph3, Dis3, Dkc1, Dlg1, Dlgap5, Dll1, Dna2, Dnajc11, Dnajc2, Dnajc9, Dnpep, Dnph1, Dnttip2, Dock5,
Dph1, Dpp3, Dpp4, Dram1, Dscc1, Dsg2, Dsn1, Dspp, Dtl, Dtx4, Dtymk, Dus1l, Dusp16, Dusp9, Dut, E2f1, E2f2, E2f3, E2f4, E2f5, E2f6, E2f7, Eaf1, Ecd, Echdc2,
Ect2, Edaradd, Edem1, Eed, Eef1a1, Eef1b2, Eef1d, Eef1g, Eef2kmt, Efna4, Eftud2, Egfl7, Ehd4, Eif1ad, Eif2b2, Eif2b5, Eif2d, Eif2s2, Eif3a, Eif3b, Eif3d, Eif3g, Eif3l, Eif4a1, Eif4a3,
Eif4b, Eif4e3, Eif4ebp1, Eif4g1, Eif4h, Eif5, Eif5a, Eif6, Elf4, Elmo3, Emd, Eme1, Emid1, Emilin2, Eml3, Eogt, Epas1, Epb41, Epb41l4a, Epcam, Epha1, Epha2, Epha4, Ephb4, Epop,
Eprs1, Ercc1, Ercc6l, Ercc6l2, Ermp1, Errfi1, Esco2, Esf1, Espl1, Espn, Esrp1, Esrp2, Esyt1, Esyt2, Etf1, Erf, Etv3, Eva1a, Ewsr1, Exo1, Exosc2, Exosc3, Exosc8, Eya3, Eya4, Ezh2,
F11r, F2r, Fabp3, Fam110a, Fam181a, Fam72a, Fam91a1, Fam98b, Fanca, Fancd2, Fanci, Fastkd5, Fau, Fbl, Fbxl14, Fbxo30, Fbxo5, Fbxw8, Fdxacb1, Fen1, Fermt1, Fes, Fgf3, Fgfr2, Fgfr4,
Fhdc1, Fhip1a, Fhl2, Fignl1, Fignl2, Fkbp1a, Fkbp4, Flnb, Flrt3, Flvcr1, Fmr1nb, Foxb1, Foxl2, Foxm1, Foxp4, Foxq1, Frmpd1, Frrs1, Fsaf1, Fst, Ftsj3, Fubp1, Fubp3, Fus, Fzd2,
Fzd4, Fzd6, Fzd7, Fzr1, G2e3, G3bp1, Gabpb1, Gabpb2, Gadd45g, Gale, Galnt7, Gapdh, Gar1, Gars1, Gas2l3, Gata4, Gata6, Gcat, Gcfc2, Gclc, Gcnt1, Gcnt4, Gemin2, Gemin5, Gen1,
Get4, Gga2, Gins1, Gins2, Gins3, Gjd3, Gk5, Glb1l2, Gldc, Gli3, Glipr1, Glipr2, Glmp, Gls2, Gmnn, Gmps, Gnai3, Gnat3, Gng5, Gnl3, Gnpat, Golm1, Gpatch4, Gpc6, Gpd2,
Gprc5c, Gpsm2, Gpx3, Grb10, Grb7, Greb1, Greb1l, Grem2, Grm2, Gskip, Gspt1, Gstcd, Gtf2e1, Gtf2h3, Gtf2h4, Gtf3c2, Gtpbp4, Gtse1, Gucd1, H2az1, H2az2, H6pd, Habp2, Hacd2, Hadh,
Haspin, Hat1, Haus1, Haus2, Haus3, Haus5, Haus6, Hax1, Hccs, Hdac1, Hdgf, Hdlbp, Heatr1, Heg1, Hells, Hes5, Hexa, Hexim1, Hhat, Hic2, Hif1an, Hirip3, Hjurp, Hkdc1, Hmbs,
Hmg20b, Hmga1, Hmga2, Hmgb1, Hmgb2, Hmgn1, Hmgn5, Hmmr, Hnf1b, Hnf4a, Hnrnpa1, Hnrnpa2b1, Hnrnpa3, Hnrnpab, Hnrnpd, Hnrnpdl, Hnrnpf, Hnrnph1, Hnrnpk, Hnrnpl, Hnrnpll, Hnrnpm, Hnrnpu, Homer3, Hoxa1,
Hs1bp3, Hs3st1, Hspa14, Hspa4, Hspa9, Hspd1, Hus1, Hvcn1, Iars1, Iars2, Ide, Idh2, Idi1, Ier2, Ifi30, Igdcc3, Igf2bp1, Igf2bp2, Igf2bp3, Ihh, Il33, Ilf3, Imp4, Impact, Impdh2,
Incenp, Ing5, Insig1, Rif1, Ints11, Ints13, Ints14, Ints2, Ints7, Ints9, Ipo11, Ipo5, Iqgap2, Iqgap3, Irf6, Irx3, Isg20l2, Isy1, Itga5, Itgb8, Itprip, Ivns1abp, Jade1, Jade3, Jpt2,
Kansl2, Kars1, Kat14, Katna1, Kcne1, Kcng1, Kcnk16, Kcnk5, Kcnk6, Kctd9, Kdelr3, Kdf1, Kdm5a, KIAA1614, Kif11, Kif14, Kif15, Kif18a, Kif18b, Kif20a, Kif20b, Kif22, Kif23, Kif24, Kif2c,
KIF4A, Klb, Klf4, Klhdc7a, Knl1, Knop1, Knstrn, Kntc1, Kpnb1, Krt18, Krt19, Krt7, Krt8, Kti12, Lama1, Lamb1, Lamc1, Lamc2, Lap3, Large2, Larp7, Lbr, Ldlr, Ldlrap1, Lgals2,
Lgmn, Lgr4, Lig1, Lig3, Lima1, Limd1, Limd2, Lin28a, Lin28b, Lin54, Lin9, Lipa, Lipg, Lipt2, Litaf, Llgl2, Llph, Lman2, Lmnb1, Lmnb2, Lmo7, Lonp1, Lpar2, Lrig3, Lrpap1,
Lrpprc, Lrr1, Lrrc1, Lrrc59, Lrwd1, Lsg1, Lsm14a, Lsm2, Lsm4, Lsr, Ltbp1, Ltbr, Ltv1, Luzp1, Lyar, Lyn, Lypla1, Lzts2, M6pr, Macroh2a1, Mad2l1, Maea, Malt1, Man1a2, Manba,
Mansc1, Map3k11, Map3k7, Map7, Mapk11, Mapk12, Mapk1ip1l, Mapkapk2, Marveld2, Mastl, Mbd4, Mcl1, Mcm10, Mcm2, Mcm3, Mcm4, Mcm5, Mcm6, Mcm7, Mcm8, Mcmbp, Mcph1, Mctp2, Mdk, Me2,
Med17, Med18, Med4, Med8, Megf6, Melk, Metap1, Mettl1, Mettl14, METTL2A, Mfng, Mfsd1, Mfsd2a, Mgme1, Mia2, Miip, Mis12, Mis18a, Mis18bp1, Mki67, Mknk2, Mllt10, Mmachc, Mme, Mms22l,
Mob1a, Mob3b, Mogs, Morc4, Moxd1, Mpzl2, Mre11a, Mreg, Mrpl12, Mrpl2, Mrpl28, Mrpl40, Mrpl44, Mrps30, Mrto4, Msantd3, Msh2, Msh6, Msi1, Msn, Mta2, Mtap, Mtbp, Mtcl1, Mtdh,
Mtfr1, Mtfr2, Mthfd1l, Mthfd2, Mthfr, Mtmr12, Mtmr14, Mtmr2, Mtr, Mutyh, Mybbp1a, Mybl1, Mybpc3, Mycn, Myg1, Myh7, Myh7b, Myh9, Myo1b, Myo1d, Myo5b, Myof, Naa15, Naa16, Naa40,
Naa50, Nabp1, Naf1, Nap1l1, Napepld, Nars1, Nasp, Ncapd2, Ncapd3, Ncapg, Ncapg2, Ncaph, Ncaph2, Ndc1, Ndc80, Nde1, Ndnf, Nectin2, Nedd1, Nedd4, Nefm, Neil3, Nek2, Nelfa, Nelfe,
Nemp1, Net1, Neurod4, Neurog1, Nexn, Nfatc3, Nrf1, Nfxl1, Nherf4, Nhlrc3, Nhp2, Niban2, Ninl, Nle1, Nmd3, Nme4, Nme6, Nmral1, Nob1, Noc2l, Nol10, Nol11, Nolc1, Nom1, Nono,
Nop14, Nop16, Nop56, Nop58, Nop9, Nostrin, Nox4, Npc2, Npepl1, Npm1, Npm3, Nr2f6, Nr6a1, Nrarp, Nras, Nrm, Nsl1, Nsmce4a, Nsun2, Nt5dc1, Nt5dc2, Nuak2, Nucks1, Nucleolin, Nudc,
Nudcd2, Nudt15, Nudt5, Nuf2, Nufip1, Nup107, Nup133, Nup153, Nup155, Nup160, Nup188, Nup205, Nup210, Nup43, Nup50, Nup54, Nup62, Nup62cl, Nup85, Nusap1, Ocel1, Ocln, Odc1, Odf2l, Oip5,
Ola1, Orc1, Orc2, Orc6, Otud4, Otud7b, P3h2, P4hb, Pa2g4, Pabpc1, Pabpc4, Pacsin2, Pak2, Pak4, Pakap, Palb2, Palld, Palm3, Papola, Pard6b, Parl, Parm1, Parp1, Parpbp, Pask,
Patj, Patz1, Pawr, Pax6, Paxip1, Pbk, Pbx2, Pcbd1, Pcbp1, Pcbp2, Pcbp4, Pcgf5, Pclaf, Pcna, Pctp, Pdcd11, Pdcd6ip, Pde3b, Pdia3, Pdia5, Pdlim1, Pdlim7, Pds5a, Perp, Pes1,
Pfas, Pgam5, Pggt1b, Phb2, Phf5a, Phldb2, Pi4k2b, Pidd1, Piezo1, Pif1, Piga, Pik3c2a, Pik3cb, Pimreg, Pinx1, Pip4k2c, Pip5k1b, Pitrm1, Pitx2, Pkm, Pkmyt1, Pkn2, Pkn3, Pkp2, Pla2g12a,
Plagl2, Plaur, Plbd2, Plch1, Plekha7, Plekha8, Plekhf1, Plekhf2, Plekhg3, Plekhh1, Plin2, Plin3, Plk1, Plk3, Plk4, Plp2, Plpp2, Pmepa1, Pmf1, Pms1, Pnn, Pno1, Pnrc2, Poc1a, Podxl,
Pola1, Pola2, Pold1, Pold2, Pold3, Poldip3, Pole, Pole2, Pole3, Polq, Rpa2, Polr1b, Polr1e, Polr2m, Polr3c, Polr3d, Pou6f1, Ppa1, Ppat, Pphln1, Ppie, Ppil1, Ppl, Ppm1d, Ppp1ca, Ppp1r15b,
Ppp1r8, Ppp2r1b, Ppp2r5a, Ppp4c, Ppp4r3a, Ppwd1, Prc1, Prdx4, Prdx5, Prep, Prim1, Prim2, Prkd3, Prmt5, Prmt7, Procr, Prom1, Prpf19, Prpf3, Prpf31, Prpf38b, Prpf4, Prpf40a, Prps2, Prr11,
Prr5, Prss23, Cap1, Prtg, Psat1, Pskh1, Psmd1, Psmd11, Psmd4, Psme3, Psrc1, Ptbp1, Ptcd3, Tep1, Ptges3, Pth1r, Ptk2, Ptma, Ptp4a2, Ptpmt1, Ptpn14, Ptpn21, Pum3, Purb, Pus1,
Pus7, Pwp1, Pwp2, Pwwp2b, Pwwp3b, Qars1, Qng1, Qrsl1, Qtrt2, Rab11fip1, Rabl3, Racgap1, Rad18, Rad21, Rad23b, Rad50, Rad51ap1, Rad54b, Rad9a, Rai14, Raly, Ranbp1, Ranbp2, Rasl11a, Rassf3,
Rassf9, Rbbp7, Rbbp8, Rbl1, Rbm10, Rbm14, Rbm17, Rbm22, Rbm3, Rbm38, Rbm8a, Rbms2, Rbp1, Rbpms, Rcbtb1, Rcbtb2, Rcc1, Rcc2, Rce1, Rcl1, Rcor2, Rdh10, Rdx, Recql4, Reep4,
Rell1, Relt, Renbp, Retreg1, Rev1, Rexo2, Rfc2, Rfc3, Rfc4, Rfc5, Rffl, Rfwd3, Rhbdd1, Rhbdf2, Rhno1, Rhoa, Rhobtb3, Rhpn2, Rassf4, Rint1, Riok2, Riox2, Ripk4, Rlim, Rmp64,
Rnase4, Rnaseh2a, Rnaseh2b, Rnf128, Rnf149, Rnf4, Rnf43, Rpa1, Rpa3, Rpl10a, Rpl28, Rpl3, Rpl7a, Rpl7l1, Rpl8, Rplp1, Rplp2, Rps11, Rps13, Rps2, Rps6ka6, Rps9, Rpsa, Rpusd2, Rras2,
Rrm1, Rrm2, Rrp15, Rrp8, Rrp9, Rrs1, Rsl1d1, Rsl24d1, Rtel1, Rtkn2, Rttn, Runx1, Ruvbl1, Ruvbl2, Rxra, Ryk, S100a1, Sack1d, Sack1h, Sae1, Sall4, Samhd1, Samm50, Sapcd2, Sass6,
Saxo6, Scaf11, Scpep1, Scube2, Scube3, Sdad1, Sdc1, Sec23b, Seh1l, Senp1, Senp3, Sephs1, Serp1, Serpinh1, Set, Sf3a3, Sf3b3, Sfpq, Sfrp2, Sft2d2, Sgk3, Sgo1, SGO2, Sh3tc2, Shcbp1,
Shmt1, Sinhcaf, Sirt1, Siva1, Ska3, Skida1, Skp2, Slbp, Slc12a7, Slc13a2, Slc16a1, Rfc1, Slc19a2, Slc20a2, Slc25a13, Slc25a15, Slc26a1, Slc26a2, Slc2a1, Slc35g1, Slc39a4, Slc39a8, Slc43a1, Slc44a3, Slc66a3,
Slc7a1, Slc7a6, Slc8b1, Slco2a1, Slk, Smarca5, Smarcc1, Smc2, Smc3, Smc4, Smchd1, Smcr8, Smg5, Smim15, Smndc1, Smo, Snap23, Snd1, Snrnp200, Snrnp40, Snrpa1, Snrpb, Snrpc, Snrpe, Snx18,
Snx2, Snx5, Snx9, Soat1, Socs6, Sox13, Sox17, Sox3, Sox7, Sp1, Sp8, Spag5, Sparc, Spart, Spc24, Spc25, Spdl1, Spice1, Spint1, Spint2, Spon2, Sprtn, Spsb1, Spsb4, Spty2d1,
Srf, Srgn, Srm, Srp68, Srpk1, Srpra, Srsf1, Srsf10, Srsf2, Srsf6, Srxn1, Ss18, Ssr1, Ssrp1, St14, Stard4, Stard8, Stil, Stip1, Stk11ip, Stk24, Stk4, Stmp1, Stn1, Stra8,
Stt3a, Stx3, Stxbp2, Suclg2, Sumo3, Supt16, Surf4, Susd6, Suv39h1, Suv39h2, Suz12, Swap70, Syncrip, Syngr2, Tacc3, Tacr1, Taf15, Taf1d, Taf2, Taf5l, Taf6l, Taf7, Taf8, Tarbp2, Tardbp,
Tars1, Tbc1d2, Tbl3, Tbrg1, Tbrg4, Tceal8, Tcf19, Tcf3, Tcf7, Tdp1, Tdp2, Tead2, Tead4, Tedc1, Tedc2, Tent2, Tent5b, Terf1, Tex30, Tfdp1, Tfdp2, Tfg, Tfpi, Tgfbr1, Tgfbrap1,
Tgif1, Thg1l, Thoc3, Thoc6, Thop1, Thrap3, Thumpd1, Ticrr, Timeless, Timm50, Tinagl1, Tinf2, Tipin, Tirap, Tjp2, Tk1, Tkt, Tlk1, Tm9sf2, Tmc6, Tmed2, Tmed9, Tmem123, Tmem144, Tmem165,
Tmem168, Tmem170, Tmem209, Tmem248, Tmem268, Tmem39a, Tmem41b, Tmem51, Tmem97, Tmpo, Tmprss2, Tnfrsf12a, Tnk1, Tnpo1, Top2a, Top3a, Topbp1, Topors, Tor1aip1, Tor1aip2, Tor2a, Tor4a, TP63, Tpbgl, Tpm4,
Tpp1, Tpr, Tpx2, Traf6, Traip, Tram1, Trib1, Trim25, Trim27, Trim28, Trim59, Trim71, Trip13, Trip6, Trmt10a, Trmt112, Trmt6, Trmt61a, Troap, Trp53, Trpm6, Trpm7, Trub2, Tspan14, Tspan9,
Tsr1, Ttk, Ttc23, Ttc39a, Ttf1, Ttf2, Ttll4, Tuba1b, Tubb4b, Tube1, Tuft1, Tut1, Txlna, Txn2, Txndc5, Txnrd1, Tyms, U2af1, U2af2, Uaca, Uap1l1, Uba2, Ube2c, Ube2i, Ube2j2,
Ube2l6, Ube2q2, Ubn1, Ubox5, Ubr7, Ubtf, Ubxn1, Uck2, Uhrf1, Umps, Unc119b, Unc5b, Upk3a, Urb2, Uri1, Usp1, Usp25, Usp37, Usp39, Usp44, Usp51, Usp53, Usp6nl, Utp14a, Utp15,
Utp20, Utp3, Utp4, Utrn, Vamp3, Vamp8, Vangl1, Vars1, Vill, Vipr2, Virma, Vps26a, Vps4b, Blm, Vrk1, Wapl, Wdhd1, Wdr12, Wdr36, Wdr43, Wdr5, Wdr55, Wdr62, Wdr76, Wdr77,
Wee1, Wnt11, Wwc2, Xab2, Xkr5, XNDC1N, Xpo4, Xpo5, Xrcc1, Rad51, Xrcc2, Xrcc3, Xrcc5, Xrn2, Yap1, Ybx1, Ybx3, Yif1b, Zbed4, Zbtb16, Zbtb18, Zbtb42, Zc3h18, Zcchc10, Zcchc4, Zfp106,
Zfp219, Zfp280c, Zfp367, Zfp36l1, Zfp41, Zfp422, Zfp518a, Zfp710, Zfx, Zgrf1, Zmym1, Zmynd19, ZNF280B, ZNF646, Zranb3, Zw10, Zwilch, Zzz3

Down-regulated or lower (1179):
6430548M08Rik, Aatk, Abat, Abca1, Abcb9, Abcc5, Abcg4, Ablim3, Acap3, Ace, Ache, Ackr1, Acot7, Acox1, Acss1, Actl6b, Acvr1b, Adam22, Adamts10, Adamts12, Adamts2, Adamts5, Adamtsl1, Adap1, Adcy1,
Adcy2, Adcy5, Adcyap1r1, Add2, Adgrb2, Adgrb3, Adgrl1, Adgrl3, Adra2a, Aff2, Agap1, Agap2, Ago4, Agtpbp1, Ahi1, Ajap1, Ajm1, Akap6, Akap9, Aldh1l1, Aldh1l2, Aldoc, Alg2, Alk, Amer3,
Amph, Anapc2, Ank1, Ank2, Ankrd12, Ankrd13d, Ankrd34b, Anks1b, Ano4, Ap3b2, Ap3m2, Apba1, Apc, Apcdd1, Hap1, Aph1b, Aplp1, App, Araf, Arel1, Arhgap20, Arhgap39, Arhgef4, Arhgef40, Arhgef9,
Arl10, Arl8a, Armc2, Arpp21, Asic2, Asic4, Asphd2, Astn1, Astn2, Asxl3, Atat1, Atcay, Atg9a, Atosa, Atp13a2, Atp1a3, Atp1b2, Atp2b2, Atp2b3, Atp2b4, Atp6ap1, Atp6v0d1, Atp6v0e2, Atp6v1g2, Atp8a1,
Atp8a2, Atp9a, Atrn, B3galnt1, B3galt1, B3galt2, B3gat1, B3gat2, B4galnt1, Bcan, Bcl11a, Bcl11b, Bcl7c, Bdh1, Bean1, Bend6, Bmerb1, Brd3os, Brinp1, Brinp2, Brsk1, Bsn, C1qtnf4, Ca10, Hpca,
Cacna1b, Cacna1c, Cacna1e, Cacna1g, Cacna1h, Cacna2d3, Cacnb1, Cacnb3, Cacng2, Cacng3, Cacng4, Cacng8, Cadm2, Cadm3, Cadm4, Cadps, Cadps2, Calm3, Caln1, Caly, Camk1g, Camk2b, Camk2d, Camk2g, Camk2n2,
Camkk1, Camsap2, Camta1, Carmil2, Cask, Castor2, Cav1, Cbarp, Cbfa2t3, Cbln1, Cbln2, Cbln4, Cbx4, Cbx6, Ccdc148, Ccdc149, Ccdc184, Ccdc85a, Ccdc92b, Ccser2, Cd200, Cdc42ep2, Cdc42ep3, Cdh10, Cdh13,
Cdh18, Cdh22, Cdh8, Cdh9, Cdk5r1, Cdo1, Celf4, Celf5, Celf6, Cend1, Cep170, Cers1, Cfap100, Cfap46, Chd3, Chd5, Chd9, Chga, Chgb, Chl1, Chst1, Chst10, Chst2, Cib2, Clasp2,
Clcn4, Clec16a, Clec2l, Clip2, Clmp, Clstn2, Clstn3, Cltb, Clvs2, Cmip, Cnih2, Cnrip1, Cntn1, Cntnap1, Cntnap2, Cntnap4, CNTNAP5, Col16a1, Col6a1, Col6a2, Col6a3, Cpe, Cpeb3, Cplx1, Cplx2,
Cpt1a, Creg2, Creld1, Crmp1, Crtc1, Csdc2, Csmd1, Csmd2, Cspg5, Csrnp2, Csrnp3, Ctif, Ctnna2, Ctnnd2, Cttnbp2, Ctxn2, Cul9, Cux2, Cyb561, Cybrd1, Cyfip2, Cygb, Cyp26b1, Cyria, Cyth1,
D5Ertd579e, Daam1, Daam2, Dagla, Dbndd1, Dcaf7, Dchs1, Dclk1, Dclk2, Dennd5a, Dgkb, Dgke, Dgki, Dglucy, Dhx57, Dip2a, Dip2c, Dipk1a, Dipk2a, Diras1, Diras2, Disp2, Dkk3, Dlg4, Dlgap1,
Dlk1, Dlk2, Dmxl2, Dnaaf9, Dnajc18, Dnajc5, Dnajc6, Dnal1, Dner, Dnm1, Dnm3, Dnmt3a, Dock3, Dok4, Dok5, Dok6, Dok7, Dop1a, Dop1b, Dpf1, Dpf3, Dpp10, Dpp6, Dpysl2, Dpysl3,
Dscam, Dscaml1, Dtx1, Dusp11, Dusp15, Dusp8, Dync2i2, Dynll2, Dzank1, Dzip1, Edil3, Eef1a2, Eeig2, Efnb3, Efr3b, Ehbp1, Elapor1, Elfn2, Elmod1, Elovl4, Eml6, Emp1, En1, Eno2, Enox1,
Enpp2, Enpp5, Entrep2, Epb41l1, Epha5, Epha7, Ephb1, Ephb6, Epn2, Erbb4, Erc2, Esrrg, Evi5l, Evl, Faap100, Faim2, Fam110b, Fam117b, Fam120c, Fam124a, Fam131a, Fam131c, Fam135b, Fam13c, Fam168a,
Fam171a2, Fam20c, Fam217b, Fam219a, Fam234b, Fam43b, Fbll1, Fbln2, Fbxo2, Fbxo41, Fbxo7, Fbxo9, Fcho1, Fchsd2, Fgd5, Fgf12, Fgf13, Flrt1, Fmnl1, Fmnl2, Fnbp1l, Foxo6, Frmd3, Frmpd3, Frrs1l,
Fry, Fsd1, Fstl4, Fut9, Fxyd6, Rufy3, Fyn, Gabbr1, Gabbr2, Gabra1, Gabra2, Gabra3, Gabrb2, Gabrb3, Gabrg2, Galnt17, Gap43, Garnl3, Gas6, Gata3, Gba2, Gdap1, Gdap1l1, Gdpd2, Gfap,
Gfod1, Gfod2, Gfra2, Ggt7, Gjd2, Glra2, Gmpr, Gnal, Gnao1, Gnaq, Gnaz, Gng2, Gng3, Gng4, Gng7, Golga7b, Gphn, Gpm6a, Gpm6b, Gpr101, Gpr137, Gpr149, Gpr155, Gpr161, Gpr162,
Gpr27, Gpr85, Gprasp1, Gprasp2, Gprasp3, Gprin1, Gprin2, Gramd4, Gria1, Gria2, Gria3, Gria4, Grid1, Grid2, Grik1, Grik2, Grik5, Grin1, Grin2a, Grin2b, Grin3a, Grk3, Grm3, Grm5, Grm7,
Gucy1b1, Has3, Hcn4, Hdac11, Hectd4, Hecw1, Hid1, Hivep2, Hk1, Hpcal4, Hrk, Hs3st2, Hs3st4, Ica1, Ica1l, Ids, Igdcc4, Igsf21, Igsf9b, Ikzf4, Il1rap, Ina, Inha, Inpp1, Inpp5f,
Inpp5j, Insyn1, Insyn2a, Ip6k1, Iqsec3, Irf2bpl, Irs4, Islr2, Itm2b, Jak1, Jak2, Jakmip1, Jakmip3, Jazf1, Jph3, Jph4, Kcna2, Kcna6, Kcnb1, Kcnb2, Kcnc1, Kcnd2, Kcnd3, Kcnh5, Kcnh7,
Kcnip1, Kcnk10, Kcnk3, Kcnk9, Kcnma1, Kcnmb4, Kcnn3, Kcnq2, Kcnq3, Kcns2, Kcnt1, Kctd13, Kctd7, KIAA0408, KIAA1549L, Kidins220, Kif1a, Kif1b, Kif21b, Kif26b, Kif3a, Kif3b, Kif3c, Kif5a, Kif5c,
Kifap3, Kifc2, Kifc3, Kirrel3, Klf12, Klf7, Klhdc8b, Klhl23, Klhl29, Klhl3, Klhl5, Klhl8, Kndc1, Ksr2, L1cam, Lancl3, Lhfpl3, Lhfpl4, Lingo1, Lmtk3, Lonrf2, Lratd1, Lrfn2, Lrfn5, Lrp1,
Lrp1b, Lrrc3, Lrrc4, Lrrc4b, Lrrc4c, Lrrc7, Lrrc75b, Lrrc9, Lrrn2, Lrrn3, Lrrtm3, Lrtm2, Lsamp, Ltbp3, Luzp2, Ly6h, Lypd1, Lysmd1, Lzts3, Macrod2, Madd, Mafb, Maged1, Magee1, Magel2,
Magi2, Map1a, Map1lc3a, Map2, Map3k10, Map3k12, Map3k9, Map6, Map9, Mapk10, Mapk8ip1, Mapk9, Mapkbp1, Mapre2, Mapre3, Mapt, Marchf1, Marchf4, Marchf6, Marchf9, Mark1, Masp1, Mast1, Matcap1, Mblac2,
Mcf2l, Mdga1, Mdga2, Mef2c, Megf11, Meis2, Mfhas1, Mfsd6, Mgat3, Mib2, Minar1, Mindy2, Mllt11, Mmaa, Mmp24, Mpc1, Pfn2, Mpp2, Mpp3, Mras, Mrgprf, Mt3, Mtcl3, Mtss1, Mturn,
Mvb12b, Mycbp2, Myo16, Myrip, Myt1l, Nalcn, Nalf1, Nanos1, Nap1l3, Nap1l5, Napb, Nav1, Nav3, Nbea, Ncam1, Ncam2, Ncan, Ncoa1, Ncs1, Ndfip1, Ndn, Ndrg2, Ndrg3, Ndrg4, Nedd4l,
Negr1, Nell1, Neto1, Neto2, Nexmif, Nfasc, Nfia, Nfib, Nfic, Nfix, Nicn1, Nipa1, Nipal3, Nkain2, Nkain3, Nlgn1, Nlgn3, Nnat, Nol4, Nol4l, Nova1, Npas3, Npas4, Npdc1, Nptxr,
Nrcam, Nrg3, Nrp2, Nrsn1, Nrsn2, Nrxn1, Nrxn2, Nsf, Nsg1, Nt5dc3, Ntm, Ntng1, Ntrk2, Ntrk3, Nwd2, Nxph1, Nyap1, Ocrl, Olfm1, Opcml, Ophn1, Oprl1, Orai2, Osbpl2, Osbpl5,
Osbpl6, Pacsin1, Pak3, Pak5, Panx1, Panx2, Pag1, Paqr8, Paqr9, Parp6, Parp8, Pbx3, Pcdh10, Pcdh11x, Pcdh15, Pcdh17, Pcdh7, Pcdh9, Pcdha2, Pcdha3, Pcdha5, Pcdhgc3, Pclo, Pcnx2, Pcp4,
Pcp4l1, Pcsk1n, Pcsk2, Pcyt1b, Pde10a, Pde2a, Pde4b, Pde4d, Pdxp, Pdzd4, Pea15a, Penk, Pfkfb2, Pgap4, Pgbd5, Phactr1, Phactr3, Phf24, Pianp, Pid1, Pik3r1, Pink1, Pip4k2b, Pitpna, Pitpnc1,
Pitpnm1, Pitpnm3, Pkia, Pla2g7, Plcb1, Plcb4, Plce1, Plch2, Plcl1, Pld3, Plekha6, Plpp1, Plpp3, Plppr1, Plppr2, Plppr4, Plxdc2, Plxna3, Plxna4, Plxnc1, Pnck, Pnma2, Pnma8a, Pnma8b, Pnma8c,
Pnoc, Podxl2, Pou6f1, Ppargc1a, Ppfia2, Ppfia3, Ppfia4, Ppm1e, Ppp1r12b, Ppp1r14c, Ppp1r26, Ppp1r9b, Ppp2r2b, Ppp2r2c, Ppp2r5b, Ppp3ca, Ppp6r2, Prelp, Prepl, Prkacb, Prkar1b, Prkca, Prkcb, Prmt2, Prnp,
Prr18, Psd, Psd2, Psd3, Ptpdc1, Ptpn5, Ptprd, Ptprj, Ptprm, Ptprn, Ptpro, Ptprt, Ptprz1, Pxk, Pygb, Pygo1, Rab10, Rab11b, Rab12, Rab3a, Rab3b, Rab3c, Rab6a, Rab6b, Rab9b,
Rabgap1l, Rac3, Rai2, Ralgapa1, Ralgps1, Ralgps2, Ralyl, Rapgef5, Rapgefl1, Rasgrp2, Rasl10b, Rbfox2, Rbl2, Rcan2, Rcan3, Reep1, Reep2, Reep5, Rell2, Reln, Retreg2, Rev3l, Rgs17, Rgs2, Rgs7,
Rgs7bp, Rgs9, Ric8b, Rimbp2, Rimkla, Rims1, Rims4, Rit2, Rnf112, Rnf130, Rnf14, Rnf150, Rnf152, Rnf157, Rnf180, Rnf182, Rnf208, Rnf227, Rnft2, Rph3a, Rps6kl1, Rsrp1, Rtn1, Rtn3, Rundc3b,
Runx1t1, Rusc1, Rusc2, Ryr2, Ryr3, S1pr1, Samd10, Samd14, Sardh, Sarm1, Scamp1, Scamp5, Scaper, Scarb2, Scg2, Scn2a, Scn3a, Scn3b, Scrn1, Sdc3, Sdk1, Sema3a, Sema4a, Sema4f, Sema5a,
Sema6b, Sema6d, Septin3, Septin5, Serp2, Sez6, Sez6l, Sez6l2, Sfxn3, Sgcd, Sgcz, Sgip1, Sgsm2, Sgsm3, Sh2d5, Sh3bp5, Sh3gl2, Sh3gl3, Sh3glb1, Sh3glb2, Shank1, Shank2, Shank3, Shc4, Shisa7,
Shisal1, Shox2, Shroom2, Shtn1, Siah3, Simc1, Slc12a5, Slc15a2, Slc16a2, Slc16a7, Slc1a3, Slc22a17, Slc22a23, Slc24a3, Slc25a12, Slc25a25, Slc25a42, Slc27a1, Slc2a13, Slc30a10, Slc35f1, Slc36a4, Slc39a12, Slc39a3, Slc45a1,
Slc48a1, Slc49a4, Slc4a10, Slc4a3, Slc4a8, Slc66a2, Slc6a1, Slc6a11, Slc6a17, Slc7a14, Slc8a1, Slc9a6, Slc9a7, Slitrk1, Slitrk2, Slitrk3, Slitrk4, Slitrk5, Smap2, Smarca2, Smarcc2, Smarcd3, Smim13, Smpd3, Snap25,
Snap47, Snap91, Snca, Sncaip, Sncb, Snph, Snrpn, Snx32, Sobp, Sorbs2, Sorcs1, Sorcs3, Sox14, Sp9, Sparcl1, Spats2l, Speg, Spire2, Spock3, Sptan1, Sptb, Sptbn1, Sptbn4, Srcin1, Srpx2,
Srsf12, Ss18l1, Ssbp4, Ssh2, Sstr1, St6gal2, St6galnac6, St8sia2, St8sia3, Stat3, Stau2, Stk32b, Stk32c, Stmn2, Stmn4, Stoml1, Stradb, Strip1, Strn4, Stx1a, Stx1b, Stxbp1, Sugp2, Sult4a1, Susd4,
Sv2a, Sv2c, Svop, Sybu, Syn1, Syn2, Syn3, Syndig1, Syndig1l, Syngr1, Syngr3, Synj1, Syp, Syt1, Syt11, Syt16, Syt3, Syt4, Syt5, Syt7, Tac1, Tafa2, Tafa5, Tal1, Taok3,
Tbkbp1, Tceal3, Tcp11l1, Tcp11l2, Tdrd7, Tenm1, Tenm2, Terf2ip, Tesk1, Tex2, Tfr2, Thra, Tlcd3b, Tle2, Tle5, Tmeff2, Tmem121b, Tmem127, Tmem130, Tmem132a, Tmem132b, Tmem132d, Tmem145, Tmem150c, Tmem151a,
Tmem151b, Tmem176b, Tmem178b, Tmem179, Tmem200a, Tmem229b, Tmem240, Tmem255b, Tmem35a, Tmem38a, Tmem44, Tmem59l, Tmem63c, Tmem74b, Tmod2, Tmx4, Tnc, Tnik, Tom1l2, Trafd1, Trank1, Trhde, Trib2, Trim2, Trim3,
Trim32, Trim44, Trim46, Trim62, Trim67, Trim9, Tro, Trp53bp1, Trpc4, Tspan17, Tspan7, Tspoap1, Tspyl4, Ttc22, Ttc9, Ttc9b, Ttl, Ttll1, Ttll11, Ttll7, Ttyh1, Ttyh3, Tub, Tubb2a, Tunar,
Ubap1l, Ubash3b, Ube2ql1, Uchl1, Unc13a, Unc5d, Unc79, Unc80, Urgcp, Usp20, Usp29, Usp32, Vamp2, Vash2, Vat1l, Vldlr, Vps26b, Vps37d, Vps4a, Vsig10l, Vstm2a, Vstm2b, Vstm2l, Vwa5b2, Vwc2,
Wdr13, Wsb2, Xkr4, Xpr1, Ybx2, Ywhab, Zbtb4, Zbtb8b, Zcchc12, Zcchc18, Zcchc24, Zdhhc2, Zfhx2, Zfp318, Zfp46, Zfp467, Zfp57, Zfp641, Zfp804a, Zfp827, Zfp93, Zfpm2, Zhx3, Zkscan2, Zmym3,
ZNF558, ZNF597, Znrf1, Zscan18
